CRCGN009_HEPG2_24H:I02
Homo sapiens, Harmonizome dataset Carcinogenome Chemical Perturbation Carcinogenicity Signatures

disodium 4-amino-3-((e)-{4'-[(e)-(2,4-diaminophenyl)diazenyl][1,1'-biphenyl]-4-yl}diazenyl)-5-hydroxy-6-[(e)-phenyldiazenyl]-2,7-naphthalenedisulfonate 10.23 um perturbation at 24 h in HEPG2 (Carcinogenome)

Set type: small molecule perturbation
Association: gene-small molecule perturbation associations by differential expression of gene following small molecule perturbation
Measurement: gene expression by L1000 assay

Increased expression (23):
- RPP38 (ribonuclease P/MRP subunit p38)
- RRS1 (regulator of ribosome synthesis 1)
- SYNE2 (spectrin repeat containing nuclear envelope protein 2)
- NOTCH1 (notch receptor 1)
- HOXA10 (homeobox A10)
- PRKCH (protein kinase C eta)
- PPARG (peroxisome proliferator activated receptor gamma)
- CIAO3 (cytosolic iron-sulfur assembly component 3)
- CYCS (cytochrome c, somatic)
- KDM5A (lysine demethylase 5A)
- GATA2 (GATA binding protein 2)
- MAP7 (microtubule associated protein 7)
- ADAM10 (ADAM metallopeptidase domain 10)
- CXCL2 (C-X-C motif chemokine ligand 2)
- BZW2 (basic leucine zipper and W2 domains 2)
- GSTZ1 (glutathione S-transferase zeta 1)
- IGFBP3 (insulin like growth factor binding protein 3)
- DDX42 (DEAD-box helicase 42)
- HDGFL3 (HDGF like 3)
- NRBP1 (nuclear receptor binding protein 1)
- GFOD1 (Gfo/Idh/MocA-like oxidoreductase domain containing 1)
- TIMM17B (translocase of inner mitochondrial membrane 17B)
- RRAGA (Ras related GTP binding A)

Decreased expression (36):
DHRS7, PKIG, ZNF586, CCNB1, CDKN1B, CSK, MRPS2, MRPS16, TLCD3A, SLC35F2, CDC20, PCNA, ST6GALNAC2, LDHD, NGRN, TARBP1, CASP7, MAP4K4, NRIP1, TLR4, RFNG, IARS2, KDM3A, ADI1, PCDHA9,
GNAS, NISCH, BIRC2, MAPK13, KCNA5, HTR1A, FASTKD5, PPP1R26, NEUROD1, PAEP, PRDM8
